LJP008 HT29 24H-GSK-1070916-0.12
Homo sapiens, Enrichr library LINCS L1000 Chem Pert

Set type: genes differentially expressed after treatment with a drug or compound
Resource: https://clue.io/

Up-regulated or higher (26):
- ADAMTS1 (ADAM metallopeptidase with thrombospondin type 1 motif 1)
- ANK2 (ankyrin 2)
- CCN3 (cellular communication network factor 3)
- CLGN (calmegin)
- COPS7A (COP9 signalosome subunit 7A)
- CYB5R2 (cytochrome b5 reductase 2)
- FBLN5 (fibulin 5)
- HERC5 (HECT and RLD domain containing E3 ubiquitin protein ligase 5)
- HSPA2 (heat shock protein family A (Hsp70) member 2)
- IFIT1 (interferon induced protein with tetratricopeptide repeats 1)
- IGF1 (insulin like growth factor 1)
- LUM (lumican)
- MFAP5 (microfibril associated protein 5)
- PLEKHA5 (pleckstrin homology domain containing A5)
- PRAME (PRAME nuclear receptor transcriptional regulator)
- PTGIS (prostaglandin I2 synthase)
- PTPRZ1 (protein tyrosine phosphatase receptor type Z1)
- RAD51C (RAD51 paralog C)
- SCYL3 (SCY1 like pseudokinase 3)
- SEMA3C (semaphorin 3C)
- SFRP1 (secreted frizzled related protein 1)
- SOCS2 (suppressor of cytokine signaling 2)
- TUSC3 (tumor suppressor candidate 3)
- TXNIP (thioredoxin interacting protein)
- WASHC4 (WASH complex subunit 4)
- XIST (X inactive specific transcript)

Down-regulated or lower (34):
MAP4K4, COL6A3, CAMK2N1, EIF4G1, AKR7A3, MT1X, DPYD, TM4SF1, CDC42, NR1H2, MARCKSL1, IGFBP7, SPARC, LSM7, RBM47, RGS2, CSRP1, KLK6, PCNA, DDX3Y, COL3A1, NPM1, FN1, FPGS, FOLR1,
SDC4, NID2, KRT81, PHLDA1, DHCR24, S100A10, PMP22, TGFBR2, LYZ
